Set: CRCGN015_MCF10A.WT.HP_24H:E24
Species: Homo sapiens
Database: Harmonizome dataset Carcinogenome Chemical Perturbation Carcinogenicity Signatures
Description: norethindrone 11.12 um perturbation at 24 h in MCF10A.WT.HP (Carcinogenome)
Set type: small molecule perturbation
Association: gene-small molecule perturbation associations by differential expression of gene following small molecule perturbation
Measurement: gene expression by L1000 assay

Increased expression (12):
- CASP2 (caspase 2)
- RRS1 (regulator of ribosome synthesis 1)
- RPP38 (ribonuclease P/MRP subunit p38)
- ADO (2-aminoethanethiol dioxygenase)
- CCL2 (C-C motif chemokine ligand 2)
- MTA2 (metastasis associated 1 family member 2)
- COMP (cartilage oligomeric matrix protein)
- CRTC3 (CREB regulated transcription coactivator 3)
- TBXA2R (thromboxane A2 receptor)
- ABCF3 (ATP binding cassette subfamily F member 3)
- TIMM22 (translocase of inner mitochondrial membrane 22)
- ABL1 (ABL proto-oncogene 1, non-receptor tyrosine kinase)

Decreased expression (12):
- CNDP2 (carnosine dipeptidase 2)
- DNAJA3 (DnaJ heat shock protein family (Hsp40) member A3)
- VPS28 (VPS28 subunit of ESCRT-I)
- THAP11 (THAP domain containing 11)
- CREG1 (cellular repressor of E1A stimulated genes 1)
- ALDOC (aldolase, fructose-bisphosphate C)
- LYPLA1 (lysophospholipase 1)
- CREB1 (cAMP responsive element binding protein 1)
- TES (testin LIM domain protein)
- SCYL3 (SCY1 like pseudokinase 3)
- KDM3A (lysine demethylase 3A)
- GABARAPL2 (GABA type A receptor associated protein like 2)
